Set: BRD-K49865102_PD-0325901_A549_24_h_1.11_um
Species: Homo sapiens
Database: Harmonizome dataset LINCS L1000 CMAP Signatures of Differentially Expressed Genes for Small Molecules
Set type: small molecule perturbation
Association: gene-small molecule associations by differential expression of gene following small molecule perturbation
Measurement: gene expression by L1000 assay

Increased expression (242):
1060P11.3, ABAT, ABHD4, ACKR3, ADAM10, ADAMTS1, AHNAK, AKR1C1, AKR1C2, AKR1C3, ALDH3B1, AMACR, ANKRD10, ANXA4, APOA1, APOD, ASPN, ASS1, ATF3, ATP2B4, AVPI1, AZGP1, BLNK, BNIP3L, BST2,
C3, CCDC92, CCNG2, CD99, CDK19, CDKN1C, CDKN2A, CERK, CFB, CFD, CHI3L2, CLU, COL1A1, COL4A1, COL4A2, COL5A1, COL5A2, COL9A3, COLEC12, CRISPLD2, CRYAB, CTNNA1, CTSA, CX3CL1, CX3CR1,
CXCL2, CYFIP2, CYP1A1, CYP4B1, DAAM1, DCN, DDAH2, DDX17, DEPP1, DHCR24, DHCR7, DNAJB2, DRC9, DSP, DUSP1, DYNLT3, EFEMP1, EFNA1, EGFL6, EPAS1, EPS8L2, ERBB2, FABP3, FABP4, FADS3,
FBXO2, FILIP1L, FLNB, FLRT3, FOLR1, FOSL2, FOXN3, FOXO1, FOXO4, FSTL1, FSTL3, GABRP, GADD45B, GATA3, GDPD5, GLS, GLUL, GSDMB, GSTA1, HLA-B, HLA-C, HLA-DQA1, HLA-E, HLA-F, HLA-G,
HMG20B, HMGCR, HMOX1, HOXA5, HOXC6, HPGDS, HSPB8, IFI27, IFI6, IGFBP7, IL32, IRF6, IRF9, ISG15, ITGA5, JUN, KCNK1, KDM5B, KIFAP3, KLF2, KLF6, KRT14, KRT16, KRT17, KRT5,
LAMA3, LAMA4, LAMB3, LAT2, LBH, LDOC1, LOX, LSS, MAF, MAOA, MAP7, MARCKSL1, MBNL2, MFAP5, MSMB, MSMO1, MSRB2, MT1X, MTSS1, MVP, MYO6, NCK1, NDRG1, NEFH, NEFL,
NFIL3, NPEPL1, NR3C1, NREP, NUDCD3, NUPR1, OBSL1, OPTN, ORAI3, OSBPL9, OSR2, PDCD4, PDGFA, PDZD2, PDZK1IP1, PERP, PFKL, PHYH, PIK3C2B, PIK3IP1, PLEKHB1, PNRC1, POR, PPIC, PSD3,
PSMB8, PSMB9, PVALB, PXDN, PYCARD, RAB11FIP1, RAB32, RAB9A, RASGRP1, RASSF2, RCAN1, REEP1, RELB, RETREG1, RHOB, RHOQ, RRAGD, S100A10, SCARB1, SCD, SCGB1A1, SCPEP1, SELENOP, SERPINA3, SERPINE1,
SFRP4, SGK1, SIDT2, SKAP2, SMYD3, SNAI2, SOD2, SOX4, SPARC, SPATA20, SPINK2, SPINT2, SPOCK2, SPON2, ST6GALNAC2, STAT3, STOM, STXBP2, SULT1A1, SULT1C2, SYBU, SYNGR3, SYNPO, TAX1BP3, TGFBR3,
TNFAIP3, TNFSF13, TNS3, TPD52L1, TPM2, TRAM2, TSC22D3, TSKU, TTC39A, TUBB2A, TXNIP, UGDH, VAT1, VDAC1, VLDLR, YPEL5, ZFP36

Decreased expression (230):
ZC3H13, MCM3, PLAT, BUB1B, SPON1, GDF15, RAD51AP1, EXOSC8, TPBG, ETV1, CEACAM6, USP1, RPA2, ORC6, DUSP5, BIRC5, DBF4, POLR1G, LMO3, RRM2, DUSP4, PRSS3, MTHFD2, HJURP, FANCI,
ITGAE, ITGB5, SNAP25, CCNA2, TIAM1, CDCA4, LMNB1, MAD2L1, ADRB2, AREG, BRCA1, PSAT1, MYBL2, SPARCL1, CDK1, CCNF, UBE2C, HES1, PMAIP1, ARL4C, CRISP3, GALNT6, ZWINT, NTRK2, ID1,
TNFRSF21, FLRT2, HSD17B11, TRA2B, CTSZ, DKK1, CDC25A, MLPH, CKLF, SPRY1, ALDH1A3, RFC3, CHEK2, RGS1, PRIM1, SUV39H1, NCAPG, ESR1, CTNNAL1, SRM, ANXA1, SKP2, PDE2A, ASPH, PHLDA1,
CXCL8, PDE4B, CDT1, TACC3, NIBAN1, KLK11, PHLDA2, MUC5B, CXCL9, DEFA4, FABP5, KIF14, CCL2, CEACAM8, RAPGEF5, PXMP2, PTPN12, NELL2, DSCC1, UBE2S, C5, NRGN, ETV4, EREG, EMP1,
KIF18B, SPRED2, ITM2A, FEN1, SRGN, IL1R2, STEAP1, ENC1, MCM4, RAP1GAP, TMEM97, TRIB3, PDSS1, TMEM158, PLA2G7, MCM5, POLR3K, STX1A, PRKCH, NOP16, S100A12, LHX2, NR2F1, FOSL1, HSPH1,
CLC, TFPI2, IER3, FOXG1, HMGA2, ETV5, IGF2BP3, NT5E, DTL, ASRGL1, SPC25, PPAT, NEK2, PCSK1, AGR2, EPHA2, ASNS, AURKA, SLC35F2, CD1E, ADORA2B, MKI67, DNA2, BPI, FCN1,
ST3GAL5, RFC4, SPRY4, SPRY2, DDX11, TACC1, NPY1R, NETO2, GALNT3, CHEK1, CEACAM1, TMPO, GMNN, ANP32E, H2AX, DDX10, SLC20A1, SLIT2, NDC1, RFC5, H4C3, EPHA3, NET1, P2RX5, GINS1,
AKAP12, MMP9, GINS2, GOLT1B, PAK1IP1, SMC4, NSD2, EXO1, TIPIN, DUSP6, NPY, FOXM1, NTS, MOXD1, E2F8, PHGDH, PRG2, TFAP2B, POLE2, CENPE, RND3, TM4SF1, NEIL3, MPO, LDB2,
CDC6, YKT6, CCND1, DUSP2, CENPA, ECT2, SQOR, TSPAN5, C7, SHCBP1, VCAN, KCTD12, PAEP, CXCL14, POLA2, TRIP13, FRZB, SFRP1, PKIA, HNRNPH3, RGS2, GNG11, CLDN10, HAT1, MCM10,
RFC2, CXCL1, MCM6, HMGA1, ICMT
